# CPC006 A375 6H-7b-cis-10.0

Organism: Homo sapiens
Source: Enrichr library LINCS L1000 Chem Pert
Set type: genes differentially expressed after treatment with a drug or compound
Resource: https://clue.io/

Up-regulated or higher (29):
- AMZ2 (archaelysin family metallopeptidase 2)
- ANKRD12 (ankyrin repeat domain 12)
- AURKA (aurora kinase A)
- CASKIN2 (CASK interacting protein 2)
- CBLL1 (Cbl proto-oncogene like 1)
- CCR3 (C-C motif chemokine receptor 3)
- CD81 (CD81 molecule)
- CLEC16A (C-type lectin domain containing 16A)
- CLN3 (CLN3 lysosomal/endosomal transmembrane protein, battenin)
- DICER1 (dicer 1, ribonuclease III)
- DMAC2L (distal membrane arm assembly component 2 like)
- EP300 (EP300 lysine acetyltransferase)
- GRM1 (glutamate metabotropic receptor 1)
- HSP90B1 (heat shock protein 90 beta family member 1)
- HSPH1 (heat shock protein family H (Hsp110) member 1)
- IDS (iduronate 2-sulfatase)
- IGHM (immunoglobulin heavy constant mu)
- IL16 (interleukin 16)
- LAP3 (leucine aminopeptidase 3)
- MELK (maternal embryonic leucine zipper kinase)
- OAS1 (2'-5'-oligoadenylate synthetase 1)
- PHGDH (phosphoglycerate dehydrogenase)
- PMM2 (phosphomannomutase 2)
- PNOC (prepronociceptin)
- PTK2B (protein tyrosine kinase 2 beta)
- RETREG2 (reticulophagy regulator family member 2)
- SYNGR3 (synaptogyrin 3)
- TATDN2 (TatD DNase domain containing 2)
- TMEM258 (transmembrane protein 258)

Down-regulated or lower (13):
ALDH7A1, ARHGAP11A, ATP2B1, DYRK1B, EBP, FDFT1, HLA-DMA, HLA-DRA, LINC01565, NPRL2, PTPN1, RAC2, TMEM230
